# Genes Down-Regulated In Friedreich Ataxia iPSCs Expression Vs IPS-J1-12-BJ1-iPS12 Cell Line GSE22651

Organism: Homo sapiens
Source: Enrichr library HDSigDB Human 2021
Set type: gene signatures collected for Huntington's disease research
Resource: https://www.hdinhd.org/

Genes (1094):
AARS2, AASS, ABHD10, ABI2, ABRACL, ACAD8, ACAT1, ACOT7, ACOT8, ACOT9, ACSM3, ACTN3, ACYP1, ADIG, ADORA3, ADSS1, AHSA1, AHSA2P, AK2, AK4, AK4P3, AKAP7, ALDH1B1, AMMECR1L, AMZ2,
ANAPC1, ANAPC16, ANKLE1, ANKRD33, ANKRD34B, ANKRD9, ANP32A, ANP32CP, APOBEC3B, APOBEC3D, APOBEC3F, APOBEC3G, APOBEC3H, APOO, APPL1, ARHGAP11A, ARHGAP22, ARHGEF39, ARID2, ARL16, ARL4A, ARPP19, ARRB1, AS3MT, ASB3,
ASCC3, ASPHD1, ATG3, ATG5, ATP1B3, ATP2C1, ATP6V1C1, BACE2, BAG4, BBS9, BCCIP, BCL11A, BCLAF1, BLMH, BLOC1S5, BLVRA, BLVRB, BMP2K, BOLA1, BOLA2, BOLA2B, BOP1, BRAT1, BRCA1, BRI3BP,
BTG3, BTNL2, BUB1B, CACYBP, CALHM1, CAPN7, CARS1, CARS2, CASP6, CAT, CBFA2T2, CBR1, CBX1, CBX3, CBX5, CBY1, CCBE1, CCDC169-SOHLH2, CCDC18, CCDC24, CCDC32, CCDC43, CCDC88A, CCDC90B, CCDC91,
CCN2, CCNG1, CCT3, CCT4, CCT7, CD19, CD24, CD46, CD68, CD72, CD9, CDAN1, CDC20, CDC7, CDK1, CDKN3, CDO1, CDR2, CELSR1, CENPA, CENPC, CENPE, CENPH, CENPM, CEP63,
CERK, CFAP20DC, CFAP36, CFDP1, CHAF1B, CHCHD1, CHCHD2, CHCHD2P9, CHCHD3, CHCHD6, CHEK2, CHML, CHP2, CIAO2A, CIAO2B, CINP, CIRSR, CKAP2, CKAP2L, CKMT1A, CKMT1B, CKS2, CLCN6, CLDN14, CLEC2D,
CLOCK, CLPSL2, CLSPN, CLTC, CLYBL, CMC1, CMIP, CNFN, CNOT7, COA4, COA6, COASY, COG5, COPRS, COX14, CPLANE2, CRCP, CRIPTO, CRIPTO3, CRISPLD1, CSH1, CSH2, CSHL1, CSNK1A1, CSNK1E,
CSNK2A1, CSNK2A3, CSRP2, CTSF, CTU1, CUEDC2, CUL3, CYB5A, CYFIP2, CYTH3, CYTL1, DAPP1, DARS2, DBNDD1, DCAF11, DCAF12L1, DCAF12L2, DCAF13, DCHS1, DCLK1, DCLRE1A, DDB2, DDX50, DECR1, DEDD2,
DEPDC1B, DEPDC7, DEXI, DFFA, DHFR, DHFR2, DIAPH2, DICER1, DIMT1, DIP2A, DLGAP2, DLL3, DMAP1, DMXL1, DNAAF10, DNAH14, DNAH5, DNAI2, DNAJC17, DNAJC2, DNM1L, DNMT3B, DPH6, DPP7, DPPA2,
DPPA5, DRC7, DTD1, DUSP26, DUT, DYNAP, DYNLRB1, EAF2, EAPP, ECE2, ECI1, EDF1, EEF1AKMT2, EIF1AX, EIF1AY, EIF2AK4, EIF2B5, EIF3A, EIF4E, ELAVL3, ELP4, EMC2, EMC6, ENHO, ENKD1,
ENPP1, EPB41L4B, EPCAM, EPGN, EPHX3, ERCC8, ERP44, ESD, ETAA1, ETNK1, ETS1, ETV1, EVI5, EVI5L, EWSR1, EXOC2, EXOSC3, F11R, FABP5, FABP5P3, FAHD1, FAHD2A, FAHD2B, FAM111A, FAM216A,
FAM221A, FAM24A, FAM24B, FAM53A, FANCB, FANCI, FBH1, FBXO22, FBXO5, FBXW5, FDPS, FGF19, FKBP1A, FKBP1B, FKBP1C, FKBP3, FKBP4, FKTN, FLYWCH1, FOXK2, FRG1, FXYD7, FYTTD1, FZD9, G2E3,
GABBR1, GABRG2, GATD1, GCAT, GCLC, GCN1, GCNT2, GCSH, GEMIN8, GFOD2, GH1, GH2, GID4, GINS4, GJD3, GK2, GKAP1, GLB1L3, GLS2, GLT8D1, GLYR1, GMNN, GNAI1, GNAT1, GNB1L,
GNB5, GNE, GNG10, GON4L, GOPC, GPALPP1, GPAT2, GPBP1, GPC2, GPKOW, GPR160, GPR19, GPR75-ASB3, GRB14, GSR, GSTCD, GSTM1, GSTM2, GSTM5, GSTO2, GTF2E2, GTF2H2, GTF2H2C, GTF2H2C_2, GTF2H3,
GTPBP3, GTPBP6, GUCY2D, H1-1, H1-2, H2AC4, H2AC8, H2BC11, H2BC13, H2BC5, H4C1, H4C11, H4C12, H4C13, H4C14, H4C15, H4C16, H4C2, H4C3, H4C4, H4C5, H4C6, H4C8, H4C9, HABP4,
HACD4, HADHB, HAGHL, HAT1, HAUS2, HAUS6, HAUS8, HAX1, HCFC1R1, HDGFL3, HDHD2, HES6, HEXD, HEY2, HIKESHI, HIVEP2, HK2, HLA-DMB, HMG20B, HMGB1, HMGN2, HMGN3, HMGN5, HNRNPA1, HNRNPA1L2,
HNRNPA1L3, HNRNPC, HNRNPCL1, HNRNPCL2, HNRNPCL4, HOXD13, HSP90AB1, HSP90AB3P, HSPA2, HSPA4, HSPB1, HUS1B, ICE2, IFI27, IFI27L1, IFI27L2, IFITM2, IFITM3, IFT74, ILDR1, ILF3, ILKAP, ING3, INPP5E, INSM1,
INTS13, INTS2, INTS8, IQCB1, IRX2, ISCA1, ISOC2, ITGB1BP1, JADE1, JAKMIP2, JAZF1, JPT1, KAT8, KATNAL2, KATNBL1, KCNG3, KCNK4, KCNQ2, KCNS3, KIAA1191, KICS2, KIF21B, KIF3C, KIZ, KLHDC2,
KLHDC3, KLHDC7B, KLHL36, KLHL38, KNSTRN, KPNA2, KRCC1, KRTCAP3, KRTDAP, KY, KYAT1, L1CAM, LACTB2, LAMTOR4, LARP1B, LARP4, LDOC1, LEFTY1, LGALS8, LHPP, LRAT, LRP8, LRR1, LRRC14, LRRC20,
LRRC34, LRRC40, LRRC58, LRRC59, LRRFIP2, LSM5, LSM6, LYRM7, LYST, MAD2L1, MAFA, MAFF, MAGEH1, MANBAL, MAP2K6, MAP3K6, MAPKAPK5, MARCHF5, MARVELD3, MAT2B, MBP, MCL1, MCM8, MCMDC2, MCTS1,
MED16, MED21, MEIOB, METTL18, METTL21A, METTL23, METTL2A, METTL2B, MFN1, MGAT4C, MGMT, MICA, MICB, MID1IP1, MIS18A, MITF, MKKS, MLF1, MNAT1, MND1, MNS1, MOCS1, MPHOSPH10, MPHOSPH6, MPLKIP,
MRPL13, MRPL16, MRPL19, MRPL24, MRPL3, MRPL30, MRPL38, MRPL41, MRPL47, MRPL55, MRPS12, MRPS16, MRPS17, MRPS7, MSANTD3-TMEFF1, MSH2, MT1X, MT2A, MTERF1, MTERF3, MTF2, MTFR2, MTHFS, MTIF3, MTMR10,
MTR, MTRES1, MTRFR, MTRR, MTX2, MUSK, MVB12A, MYF5, MYO10, MZT1, NAA25, NAAA, NAE1, NANOG, NANOGP1, NANOGP8, NANOS1, NANS, NCBP2, NCBP2L, NDUFA10, NDUFAF3, NDUFB10, NDUFV3, NEFH,
NEIL3, NEK2, NFS1, NHP2, NKAP, NLK, NMD3, NME1, NME1-NME2, NME2, NME2P1, NMNAT3, NOAZFP, NOP16, NOP58, NOVA1, NQO2, NR5A2, NSMCE1, NSUN6, NT5DC1, NUDCD2, NUDT10, NUDT11, NUDT15,
NUDT16L2P, NUDT2, NUDT5, NUDT6, NUDT9, NUF2, NUP35, NUP43, NUP50, NUP54, NUP62, NUSAP1, NXT2, OCIAD2, OMA1, OR52A5, OSBPL1A, OSGEPL1, OTOGL, OTX2, PAGR1, PAH, PAICS, PAIP2, PAK1IP1,
PARD6A, PARD6B, PARN, PARS2, PBK, PCBP4, PCDHA3, PCDHA5, PCDHB15, PCDHB3, PCGF6, PCNA, PCSK9, PDCD10, PDCD7, PDE6D, PDE8A, PDF, PDSS2, PDZD4, PEBP1, PECR, PEDS1, PEDS1-UBE2V1, PEG10,
PES1, PEX6, PGAM5, PHF14, PHF23, PHF3, PHOSPHO2, PHYH, PI15, PIAS2, PIF1, PIM1, PIM2, PKIA, PKNOX1, PLB1, PLCG1, PLEKHA8, PLEKHA8P1, PLEKHF1, PLP1, PLPP2, PMAIP1, PMS1, PMVK,
PNPT1, POC1B, POLG2, POLR1E, POLR1G, POLR2J, POLR2J2, POLR2J3, POLR2M, POLR3G, POLR3K, POU5F1, POU5F1B, PPIA, PPM1B, PPM1D, PPP1R12A, PPP1R16A, PPP2R2B, PPP2R3A, PPP3CA, PQBP1, PREPL, PRKAR1A, PRKCB,
PRKCZ, PRMT9, PROCA1, PRP4K, PRPF38A, PRPSAP2, PSMA1, PSMA3, PSMB1, PSMB10, PSMB8, PSMC3, PSMC5, PSMD10, PSMD13, PSPH, PSRC1, PTH2, PTMA, PTPN18, PTPRD, PTRHD1, PWWP2A, QRICH1, QTRT2,
R3HCC1L, R3HDM1, RAB2A, RABEPK, RAD51, RALBP1, RANBP1, RANBP2, RASD2, RBIS, RBPJ, RDH11, RDM1, RESF1, RFC1, RFC2, RFC4, RFTN1, RGS10, RHOT1, RIC8B, RILPL1, RIOX1, RIPK3, RITA1,
RMI2, RNASEH2A, RNF113A, RNF125, RNF167, RNF213, RNF34, RNH1, RNPC3, RPL13A, RPL14, RPL21, RPL23, RPL23A, RPL3, RPL39L, RPL7, RPL7L1, RPL9, RPS15A, RPS19, RPS27, RPS27A, RPS3A, RPS6,
RPS6KA2, RPSA, RPSA2, RRAS2, RSF1, RSRC2, RTCA, RTN4IP1, RTP1, RTRAF, RUMY1, RUMY2, RUMY3, RUMY4, RXRB, S100PBP, SAP30L, SAR1A, SCAI, SCGB3A2, SCRIB, SCYL1, SDC1, SDHAF3, SDHAF4,
SDHD, SDR39U1, SEPHS2, SEPTIN10, SERGEF, SF3B6, SGF29, SGTB, SH2D1A, SH3GL1, SH3YL1, SHANK2, SHCBP1, SHFL, SHLD2, SIPA1, SIPA1L1, SIRPB1, SIRPG, SKA3, SKIDA1, SLAIN1, SLC25A10, SLC25A11, SLC25A26,
SLC25A33, SLC33A2, SLC35A1, SLC35D3, SLC38A4, SLC41A3, SLC44A4, SLC6A13, SLC71A1, SLF1, SLITRK4, SLTM, SMAD2, SMC3, SMIM14, SMIM20, SMIM26, SMN1, SMN2, SMPDL3B, SNAP47, SNAPC1, SNAPC5, SNAPIN, SNF8,
SNRNP200, SNRNP27, SNRNP35, SNRPC, SNRPD2, SNRPN, SNURF, SNW1, SOCS5, SOD1, SOHLH2, SOX12, SP4, SPAG5, SPART, SPAST, SPEG, SPN, SPRY2, SRGAP2, SRI, SRSF1, SRSF10, SRSF3, SSR3,
SSX1, SSX2, SSX2B, SSX3, SSX4, SSX4B, SSX5, SSX6P, SSX7, SSX8P, SSX9P, ST13, ST13P4, ST13P5, ST7L, ST8SIA5, STAG2, STAMBP, STARD5, STK3, STMN1, STX8, STXBP6, SUGP2, SULT2B1,
SUMO2, SURF2, SYAP1, SYNE1, SYNE4, SYT1, SYT15, SYT15B, TADA1, TAF1B, TAF1D, TAF7, TAF9, TAMM41, TARBP2, TARS2, TATDN1, TBC1D16, TBC1D31, TBC1D7, TBCE, TCAF2, TCAF2C, TCEA1, TCEAL9,
TCERG1, TEAD4, TEDC1, TERF1, TESMIN, TEX19, TEX30, THOC2, THUMPD3, TIMM22, TIMM8A, TIMM8B, TLE6, TM2D1, TMCC1, TMEFF1, TMEM128, TMEM145, TMEM156, TMEM165, TMEM167A, TMEM170A, TMEM192, TMEM223, TMEM68,
TMEM91, TNFSF14, TNNI3, TNNT1, TNNT2, TOMM5, TOX3, TPRKB, TPTEP2-CSNK1E, TRAPPC6B, TRIM36, TRIM43, TRIM43B, TRIM49, TRIM49B, TRIM49C, TRIM49D1, TRIM49D2, TRIM51, TRIM51G, TRIM64, TRIM64B, TRIM64C, TRIM65, TRIM77,
TRMT11, TRMT112, TRMT1L, TRUB2, TSC1, TSC22D3, TSGA10, TSPAN31, TSPAN33, TSPAN4, TSR3, TTC23, TTC27, TTC32, TTC9C, TTI2, TUBA4A, TUBB2A, TUBG1, TXNIP, TXNL1, TYW2, U2AF1, UBA3, UBA5,
UBA6, UBAC2, UBE2C, UBE2D3, UBE2G2, UBE2J2, UBE2T, UBE2W, UBE3D, UBL5, UBTFL1, UBTFL6, UFM1, UGP2, UNC45A, UNG, UQCRB, UQCRC2, URI1, USP10, USP18, USP32, USP41P, USP6, USP9X,
UTP20, UTP23, VAMP4, VASH2, VAT1L, VKORC1, VPS35L, VPS37A, VSNL1, VTI1B, WARS2, WASHC4, WBP1, WDR11, WDR3, WDR33, WDR38, WDR4, WDR44, WDR83, WIPF3, WNT16, WTAP, XRCC2, XRCC4,
YAF2, YBX1, YES1, YWHAG, YY1AP1, ZBBX, ZBP1, ZBTB2, ZBTB3, ZBTB44, ZBTB45, ZFAND6, ZFP3, ZFP42, ZMIZ2, ZNF107, ZNF121, ZNF136, ZNF208, ZNF22, ZNF239, ZNF266, ZNF296, ZNF32, ZNF397,
ZNF398, ZNF483, ZNF557, ZNF558, ZNF561, ZNF562, ZNF644, ZNF667, ZNF670, ZNF729, ZNF770, ZNF880, ZNF91, ZNF99, ZNHIT3, ZPR1, ZSWIM1, ZSWIM9, ZWILCH

Study: GSE22651
